# BRD-K05104363_PD-184352_A549_24_h_1.11_um

Organism: Homo sapiens
Source: Harmonizome dataset LINCS L1000 CMAP Signatures of Differentially Expressed Genes for Small Molecules
Set type: small molecule perturbation
Association: gene-small molecule associations by differential expression of gene following small molecule perturbation
Measurement: gene expression by L1000 assay

Increased expression (77):
GSTA1 GDPD5 STK10 THBS1 SOX4 LYN TAGLN2 LAMA4 SKAP2 GADD45B MYH10 EPB41L3 PDPN PDGFC ASS1 TKTL1 HCLS1 S100A10 SLC26A2 DYNLT1 TIMP1 HERC6 FABP4 CARMIL1 C5AR1
PDZK1IP1 RBP1 ME1 MYLK DDX3Y 1060P11.3 COL4A2 LAMA3 DDX60 IFI6 TMT1A DUSP1 IFI27 SULT1A1 AHNAK VAT1 VAV3 PXDN TCEAL9 ACSL1 CD36 PON2 CA12 ISG15 SDC4
S100A2 P2RX4 COL4A1 DEFB1 ABLIM1 RHOBTB3 TXNIP VAMP8 IGL SEL1L3 PDCD4 SFXN3 AZGP1 BEX3 PAPSS2 OXTR SERPINA3 HOXA5 HLA-E PARP12 FILIP1L BEX1 PHYH CAST HLA-F
SERPINE1 DNAJB2

Decreased expression (57):
LGR5, POLR2I, DUSP6, ENPP1, COL14A1, CKS1B, LRIG1, RGS2, TMEM158, VEGFA, BPI, MMP12, DUSP4, NPY, SLC39A6, ODC1, NTS, S100P, LTF, IPO5, FOSL1, HNRNPA3, OLFM4, G3BP1, ITM2A,
CHI3L1, CTSZ, CCND1, ITGB1BP1, ETV1, LEF1, CEACAM8, ETS2, IGF1, USP1, CD74, CDH3, GRIA2, SPRY2, TTC3, MAN1A1, PCP4, CD9, SLC25A32, CLC, PLPP3, COMP, GPM6B, DENND2D, ADRB2,
MME, PHLDA1, PKM, ENPP2, AREG, CRLF1, SLC38A1
